CPC010 PC3 24H-hy-10161-10.0
Homo sapiens, Enrichr library LINCS L1000 Chem Pert

Set type: genes differentially expressed after treatment with a drug or compound
Resource: https://clue.io/

Up-regulated or higher (23):
- NOTCH2 (notch receptor 2)
- NOS2 (nitric oxide synthase 2)
- EPOR (erythropoietin receptor)
- AAGAB (alpha and gamma adaptin binding protein)
- TBC1D1 (TBC1 domain family member 1)
- CFLAR (CASP8 and FADD like apoptosis regulator)
- CEP104 (centrosomal protein 104)
- LILRB3 (leukocyte immunoglobulin like receptor B3)
- CYP51A1 (cytochrome P450 family 51 subfamily A member 1)
- CCND1 (cyclin D1)
- AKTIP (AKT interacting protein)
- CAPN1 (calpain 1)
- TALDO1 (transaldolase 1)
- IDUA (alpha-L-iduronidase)
- GINS3 (GINS complex subunit 3)
- BRAP (BRCA1 associated protein)
- GRK6 (G protein-coupled receptor kinase 6)
- NEU2 (neuraminidase 2)
- PWP1 (PWP1 homolog, endonuclein)
- IFNA2 (interferon alpha 2)
- TANC2 (tetratricopeptide repeat, ankyrin repeat and coiled-coil containing 2)
- CCND2 (cyclin D2)
- DMWD (DM1 locus, WD repeat containing)

Down-regulated or lower (6):
AP3S2, BMP2K, CDC42BPA, KIRREL1, RUVBL1, TRIM2
